Set: LJP005 SKBR3 24H-pelitinib-0.37
Species: Homo sapiens
Database: Enrichr library LINCS L1000 Chem Pert
Set type: genes differentially expressed after treatment with a drug or compound
Resource: https://clue.io/

Up-regulated or higher (134):
COMT, SCGB2A1, ASNS, OS9, ANKRA2, AGR2, CDKN1B, ATF4, ARFIP2, CCNB1IP1, CTH, POLR1D, MYLIP, SRD5A1, IFRD1, KLHDC2, CERK, IFITM2, RPL36, MUC1, ICA1, SCNN1A, NUPR1, LAMP2, TRIM2,
XPOT, PRKCQ, SH3YL1, SCGB2A2, IGBP1, SPDEF, CCDC92, CDKN1C, RGS10, CD9, ORAI3, AARS1, P2RX4, MBNL2, PAPSS2, MXRA5, ID2, IRF7, ERBB3, STXBP2, SULT1A1, CARS1, EIF3D, CFB, GAA,
XBP1, H1-0, RPS4Y1, VTCN1, SCGB1D2, UBXN4, PCK2, CD55, OLFML3, ELAPOR1, MLPH, PAN2, PHGDH, CTDSP2, DNAJC12, OAS2, ALDH6A1, SLC2A10, APOD, AP2A2, CLMN, SLC67A1, IFIT1, PPM1H, CD99,
N4BP2L2, AHNAK, H2BC5, LAMB2, PHF20, TFPI2, VGLL1, PRSS8, NFAT5, CAMLG, ZNF277, EPCAM, SLCO1B3, ANKRD10, SAT1, OBSL1, IFI44L, KAT6B, KRT18, NCALD, ANKRD28, RABGAP1L, EXPH5, ZMYM2, KRT19,
TRAF5, C2, DEFB1, FXYD3, PLAAT4, NBPF10, ESR1, MUC16, PROM1, TSC22D1, NOP53, EIF4B, BRD2, MYO6, TACSTD2, NMRK1, TST, SNHG32, TSC22D3, PLCB4, CD46, TRIB3, CREG1, DDIT4, HADHA,
TRIM8, IFITM1, WASHC4, RPL31, MVP, CPD, PRKCH, GALNT7, MYO5C

Down-regulated or lower (113):
ACAA2, AKR1B10, ANP32E, ARPP19, ASF1B, ATP6V1D, BEX1, BIRC5, BMP2, CA2, CAMP, CCL2, CCN2, CCNA2, CCNE1, CCNE2, CD83, CDC20, CDC25A, CDC42, CDC6, CDK1, CDKN3, CHI3L1, CKS2,
CTPS1, CXCL13, CXCL8, CYP1B1, CYP51A1, DCK, DLGAP5, DONSON, DTL, DUSP2, EFNB2, EGR2, EIF4E, FABP5, FEN1, FGFR3, FRZB, GAL, GINS2, GLIPR1, GNAS, HIGD1A, HNRNPAB, HSPA1A, HSPH1,
IFRD2, IL1RN, INSIG1, KIF20A, KPNA2, KRT14, KRT16, KRT17, KRT6B, LAMP5, LDHB, LGALS4, LMNB1, LPL, LRP8, LYZ, MAK16, MALL, MCM10, MCM4, MKI67, MMP9, MSMO1, MYBL1, MYBL2,
NUSAP1, OIP5, PLEK2, PLOD2, PLXNA2, PNP, POLE2, PTHLH, RGS5, RRM2, RTN1, SDF2L1, SERPINE1, SERPINE2, SFN, SGK1, SLC16A1, SLC6A8, SMC1A, SMC4, SNRNP25, SPRR1A, SRM, STMN1, TMEM45A,
TMEM97, TNFRSF12A, TPM1, TUBA4A, TUBB3, TUBB4B, TUBG1, TYMS, UBE2S, VBP1, VCAM1, YKT6, ZWINT
